SFR1
Homo sapiens, CM4AI KOLF21J CRISPRi Gene Perturbation Atlas, Harmonizome

Up-regulated genes (222):
ABCA5, ABITRAM, ACR, ACSM2A, ACTL10, ADAD2, ADGB, ADGRG7, ALDH8A1, ALPK2, ANKRD1, ANKRD30A, APBA1, AQP7, AREG, ARL14EPL, ASB4, ATAT1, BACH2, BAZ2B, BNIP5, BRME1, BTC, C22orf31, CALML5,
CARD18, CCDC17, CDC20B, CEACAM6, CEP295, CER1, CHRFAM7A, CHRNA2, CLEC14A, CMPK2, COLEC10, COXFA4L2, CRH, CRHR1, CRIM1, CROCC2, CSAG3, CTF1, CTSO, CWH43, CYP4A11, CYSLTR1, DAND5, DEFB108B, DIPK1C,
DMTN, DNAI7, DNAJC22, DUSP23, DUSP29, DYNLT4, EFCAB3, ELAVL4, ELF4, ELOA2, ENDOU, EPO, ESF1, FAM124A, FAM90A26, FBXL8, FOLR2, FRMD8, GABRA4, GALNT15, GBP6, GLIPR1L2, GORASP2, GPATCH3, GPHB5,
GPR142, GPR37L1, GRAP2, GSC, GSTT2, GUCY1A1, GYS2, HES2, HOPX, HRG, HSPBAP1, IGFL3, IL23A, IL26, ITK, ITPKA, KCTD7, KHDRBS2, KL, KLHL1, KRT13, KRT15, KRTAP5-7, LGI1, LHX5,
LIMS3, LPO, LRIT3, LRRC31, LRRD1, LRRIQ4, LST1, MAST2, MED29, MIP, MKS1, MLN, MMEL1, MMP12, MOB3B, MORF4L1, MRC1, MRPS33, MX2, MYH1, MYL10, MYPN, NCAPG, NETO2, NEU4,
NFILZ, NPPA, NTRK1, NUFIP1, OR13G1, OR1B1, OR2AJ1, OR2D3, OR4D9, ORM2, OSBPL11, OTOP3, OTUD6A, OXSR1, PABPC4, PARD3, PCDHA7, PCDHB1, PCDHGA12, PFKFB3, PITX3, PLCB4, PMCH, POLR3E, PPBP,
PPP1R3F, PPP2R5D, PRKD2, PRR23A, PTAFR, PTPN7, RASSF4, RCBTB2, RFPL2, RGSL1, RHOXF2, RLBP1, RNF39, RPL5, RPS6KA4, RSPH4A, SAP18, SBSN, SCGN, SEC13, SEC61A2, SELPLG, SERPINB3, SERPIND1, SHCBP1L,
SIGLEC11, SIX3, SKA1, SLC5A1, SLC6A15, SLC7A9, SLX1A, SMIM35, SMLR1, SMTNL1, SNRNP27, SP110, SP9, SPAG16, SPMIP10, SPRN, SPRR1B, SRL, SRMS, STING1, STK39, SUGT1, TBC1D28, TECTB, TFAP2A,
TFEC, THSD4, TMEM132D, TMIGD1, TMPRSS4, TPPP, TPSD1, TRIM77, TSPYL6, UCN, UGT1A7, UNC45B, UPK3B, VWA7, WNT3A, WWOX, XAF1, ZAP70, ZAR1L, ZIC4, ZNF561, ZNF98
